Gene list: MGS956 Murine age8wk heart female CaAkt overexpression v WT GSE63848
Species: Mus musculus
Database: Enrichr library SysMyo Muscle Gene Sets
Study: GSE63848
Set type: genes differentially expressed in disease samples or models against controls
Resource: http://sys-myo.rhcloud.com/

Down-regulated or lower (91):
A530016L24Rik Abcc9 Acss1 Adhfe1 Agtr1a Amy1 Ano10 Apbb1 Arl4d Asb14 Bckdhb Bex1 C1qtnf4 C1qtnf9 Ca14 Cabcoco1 Cep128 Ces1d Cmtm8 Coq10a Cpeb3 Ctnnal1 Dgat2 Dglucy Dnajc28
Doc2g Gpt Eci1 Efnb3 Egflam Fitm1 Fkbp4 Gcdh Ggnbp1 Gstk1 Gstm7 Gzmm Hint3 Hsd17b10 Ift81 Irs1 Ivd Kyat3 L2hgdh Ldhd Lrtm1 Macrod1 Magix Meig1 Mmut
Mtfp1 Mylk4 Myot Nampt Nnt Nudt6 Pah Pdk2 Pdp2 Per2 Pkd2l2 Plin3 Plxnb1 Prkab1 Psme1 Pxmp2 Rbfox1 Rnf207 Rpl3l Rtn2 Selenbp1 Sgo2a Shld1 Slc2a12 Slc38a4
Smco1 Sun3 Tbc1d10c Tcaim Tcp11l2 Tfpi Tmod4 Trmt5 Ttc32 Ttll1 Ung Usp2 Wnk4 Ybx2 Yipf7 Zfyve21
